# CRCGN010_HEPG2_24H:K09

Organism: Homo sapiens
Source: Harmonizome dataset Carcinogenome Chemical Perturbation Carcinogenicity Signatures
Set type: small molecule perturbation
Association: gene-small molecule perturbation associations by differential expression of gene following small molecule perturbation
Measurement: gene expression by L1000 assay

vorinostat 5.0 um perturbation at 24 h in HEPG2 (Carcinogenome)

Increased expression (674):
ALDOC, STX1A, FOXO4, LGMN, UBE2L6, DNM1, PLA2G15, SKIC2, ZDHHC6, PTPN1, ST3GAL5, CBR1, TAC4, ZFP36, MCOLN1, DFFA, STIMATE, HMOX1, H2BC12, HMG20B, CARMIL1, ALAS1, CCND3, CGRRF1, GNAI2,
STXBP1, RPS6KA1, CORO1A, LSR, POLD4, TBC1D10C, MLLT11, TCEA2, FCHO1, INTS3, TMEM50A, ABCF3, H2BC21, NIT1, MNAT1, ARFIP2, GPER1, DUSP6, TERF2IP, TMCO1, CNPY4, UBE3C, CEBPZ, NUCB2, MVP,
ANO10, GRN, BAMBI, CAB39, UNC93B1, PIK3R4, DNAJB2, ATP6V0B, ATG2A, CALM3, RSU1, MALT1, SLC25A4, ABHD4, WIPF2, SYP, SLC2A6, COG2, ID2, TBPL1, GFOD1, PRKCD, PPARD, ZW10, KCTD17,
TIPARP, GET1, AMDHD2, BPHL, BNIP3L, ELAVL3, TNFSF9, PWP2, BBC3, ATP6V1D, ZNF646, SETD3, SCYL3, TUFT1, SETD1A, TRAPPC6A, STUB1, IQCC, CCDC92, CYTH1, PFKL, ZMIZ1, RBBP5, EGR1, AMN,
COG7, WDR47, FURIN, KIF5C, MKLN1, MYLIP, FASTKD5, TCF15, ASB6, TXNL4B, GRWD1, AARS1, PPP1R13B, SLC35A3, SLC25A44, IGFBP3, APBB1, BORCS6, ZCCHC14, HECTD3, PIK3R3, IKBKE, TNFRSF13B, SGMS1, HPS5,
HSD17B10, TNFSF12, SEMA6C, MOSPD3, EPN2, CTR9, H2BC5, PLPPR2, CLEC16A, CLBA1, HSPA2, CASP3, ARL3, LRPAP1, ABHD6, HOXA10, STXBP2, ATP6V1E1, FBXO2, DNAJB1, ATP6V0D1, RNF167, PLCH2, SDK2, RAB11FIP1,
HINFP, YPEL5, FPGS, SIGIRR, STAT3, GTF2A2, DDB2, HDAC7, LCN2, MAP7, PCMT1, CYP11B2, SNPH, CYCS, ORMDL2, PRR15L, CXCL2, MAPK3, GCDH, IGFALS, INTS8, GPR162, SNAP29, CITED2, E2F2,
ZNF205, ARVCF, ROM1, FABP3, SPSB3, PTP4A3, UEVLD, CDR2L, GPR137B, CCDC71, STX5, SNAPC2, PBXIP1, ABCG1, PPP4C, FOXC1, TRAFD1, SCPEP1, SLC8B1, TSC22D4, GIT1, DPF1, SSTR3, UNC13A, EFNA3,
FGD6, NCALD, DYNC2I1, CDKN1C, ROGDI, MEF2D, MTCH1, SIRT2, DOK7, TDRD7, TLE6, TSPYL5, HS3ST2, TMEM59L, CREG1, KIAA0319, FAM110D, H2AC6, DHX29, HSD17B14, DHDDS, LRP10, ZBTB22, SPTLC2, CACTIN,
H2BC4, APH1B, SF3B4, MTMR14, ADRB2, MAPK8IP2, ACTR6, GDAP2, HABP4, CELF3, CLPTM1, COPB2, DOHH, MAGEH1, DAG1, ARAP1, ARID5A, NPR1, ACTR3B, RPS6KB2, ZNF212, GOLGB1, CHMP1A, MPPED1, VAT1,
OGFR, ADRA2B, HSPA1A, MYL10, H2AC7, ICAM1, HDAC5, H2BC9, CATSPERH, KLK1, FUT7, CIC, BBOX1, IER2, GSTP1, ADGRD2, WDR44, H2AC25, TARS2, CD9, MPPED2, SMIM29, GNB2, CRYM, NAPSA,
MSRB1, SDF2, LSM1, ABCB9, SERTAD3, POLR2E, PRUNE1, DZANK1, MLEC, PICK1, TBC1D15, OSTF1, RBKS, RAC2, IRF7, RGN, CTF1, LRCH4, GNB5, NFKBIE, ARHGAP8, SLC27A6, PIP5K1C, PSMD9, CMTR1,
TPST1, NCOA3, MFNG, GPN3, AAMDC, OSR2, DNAJC24, TAF1, SLAMF1, SLC9A1, CYP2A13, CCL3L3, SQSTM1, UBE2H, USP20, MKNK1, PDE6D, CBX4, TUBB2B, HSPA12A, KDM5A, WIPI2, TP53BP1, KIAA0040, NFS1,
CPM, GOLGA7, TBXA2R, RARA, CTNNAL1, GABARAPL2, UCHL1, RIC8A, KANK3, ERCC2, HPSE, AP5Z1, IGF1R, RNF114, SNIP1, DAPK3, STAT1, PCDH1, GSTZ1, IRF9, CCDC28A, PSMD13, SRP54, PNPLA2, TRIP10,
HLA-E, NPHS1, GATD3, TSHZ2, PIK3C2A, PTAFR, RASL11B, SIX1, HOXB3, HTRA1, KHDC4, RASGRP2, TRAPPC3, DCAF6, SOX15, SEPHS2, KLHDC3, ACBD4, RAB3A, SLC17A7, GIPC1, ARF3, TASL, OSGEPL1, GRB2,
BIN3, PLK3, HERPUD1, MOK, CDC50B, CARD10, TUBA4A, TMEM184B, CFAP410, PI4K2A, COL1A1, NECAP2, ATG12, SH3BP5, SPAG9, RAB6B, BAZ2A, SPEG, INTS11, FOXO3, GDI1, SAP25, CNNM4, ATP6V1C1, PSMA5,
IFT38, ZNF574, CDK5RAP1, PDGFRB, IFT57, NELL1, PAFAH1B2, PDSS2, LOC127933115, DLGAP4, MAP2K1, GET3, CSNK1G1, RBM6, LZTS3, ZNF394, AKTIP, GBX1, ZFC3H1, FKBPL, SHARPIN, EHD4, CALHM2, SPI1, KCNAB2,
LMAN2L, H1-2, PLCB3, PAIP2B, IFT46, OGA, CLCN1, KLHL7, ADARB1, RMND1, SLC9A5, CPLX3, HUNK, CATSPER2, ATP1B2, MTERF3, RCE1, NEU2, OAT, IFI6, EPHB4, ZNF696, BCKDHA, GOLGA2, STAT2,
PIM2, FAM117A, PPP2R5A, TUSC2, NUP133, FKBP8, SNTA1, GID8, NR2F2, UBR5, RAB21, CLDN3, GLCE, LSM14B, USP8, ADRA2C, ENPP4, GOLPH3L, PDXDC1, RND1, CYB561, FBXO3, KIF3B, CDK9, MEST,
CALCOCO1, GIN1, RNF25, ARMCX4, HSF4, MT1E, COPE, SYT1, SNX6, PRDX1, SH3BP1, CSRNP2, EZR, NPFFR1, HERC1, ATP6V1H, GCC2, ALKBH1, SLC38A6, TMEM63A, MAP1LC3C, PPFIA3, NFKBIL1, TUBD1, ZMAT3,
MVD, TRIM62, OPLAH, PIAS3, NCAN, NOS1AP, ZNF79, EVX1, PIK3R2, ALKBH4, DYNLT3, LIG4, WFDC2, ATP6V1B1, RASAL2, TMEM160, TLN2, ACAD10, GPSM3, KLHL24, VPS11, MAST3, PODXL, GNA11, RPRM,
ZMIZ2, ERC1, GJA1, PIGH, RASA4, GAL3ST4, CDKL3, ASCL1, OPTN, ATP13A2, CASP9, GDPD5, AKAP8, NOSIP, LAMC3, CYP46A1, TTC33, ETV6, SLC50A1, HERC6, GIPR, AKR7A2, SCARA3, ARL8B, PHF1,
RAB8B, FAM107A, CLSTN3, ARHGEF18, SALL2, MGST3, PXMP4, ERBB4, MYO5A, SULT4A1, FOLR2, THAP1, HIF1AN, PRKAG1, TRAPPC4, EMX2, PMS2, IRS1, EDC3, CORO7-PAM16, CFB, ARMCX5-GPRASP2, BCL7A, GGTLC1, ATG4B,
AACS, TCFL5, THSD7A, PTMS, APOL2, MUC3B, TNFSF10, EFCAB14, GAS6, CLDN9, DUX4, ZNF444, KL, RBM12B, ABCB8, TPPP, POLG2, GRAMD2B, MT1F, ADGRL1, TARBP1, ARID4A, HAO2, ARPIN-AP3S2, CCDC57,
MBOAT7, PDCD1, SHC2, KCTD5, FLNA, INTS5, PARG, ADAP1, RPA3, SOCS2, HIBCH, ZSWIM8, GLI1, AAGAB, PI4KB, ADCY9, INSM1, HAUS2, CORO1C, FBLN2, GRB14, CDYL, CRX, ANKRD46, DIXDC1,
RUBCN, DDN, NXPH4, SIK2, PEX3, ATG101, IFI27, JAG2, CSNK1E, LAIR1, TTLL3, FAM50B, SIN3B, TNRC6B, ULK1, MYOG, FAM131A, IL36R, OXCT2, SLC12A3, METTL2A, MACO1, SMTN, SIRPA, ALX3,
GMCL1, DDX10, TGFB1, PPP2R5B, L2HGDH, GPAA1, JUP, LILRB1, ACOT7, CTSV, UAP1L1, SKP1, BBS4, PRSS53, NME7, SORBS3, TRABD, ZNF14, BAD, PEX11B, UBN1, TRPS1, CLDN6, SMIM44

Decreased expression (543):
SLC5A6, KEAP1, ETFB, HMGA2, RPIA, PLEKHJ1, FOSL1, CCDC86, SUV39H1, PGM1, PLOD3, PCBD1, CNDP2, TLCD3A, TRIB3, ADI1, RRAGA, PSMG1, CD320, POLE2, DERA, LSM6, SCCPDH, UBE2C, CCNA2,
FAIM, SLC25A13, PROS1, TCTN1, TCERG1, IARS2, HSD17B11, NFKBIA, STAP2, STAMBP, TMEM109, SLC35F2, CRYZ, CCNB2, LOC124907782, SQOR, CDC20, PLK1, NNT, DCTD, DSG2, PCCB, CDK4, ECH1, SOAT2,
TATDN2, GTPBP8, TIMM9, NUP85, ITGB5, PSMB10, SACM1L, B4GAT1, TNFRSF21, DCK, MRPS16, PPP2R3C, CRELD2, AURKB, RAP1GAP, SPAG7, LRRC41, GNAS, FOXM1, MELK, HMGCS1, MICALL1, PHF2, CDKN1B, VDAC1,
MAPK13, CHEK1, GLOD4, MRPL12, NGRN, ERO1A, FBXO7, HEATR1, TSPAN4, DEPDC1, AURKA, ENOPH1, TSPAN6, SYPL1, BNIP3, SPAG4, CDK1, MSRA, DECR1, PYCR1, TPM1, MRPS2, HEBP1, IFRD2, CD99,
APOA2, EXOSC8, AMBP, AHSG, TFDP1, CDC25A, CARS2, APOB, PAICS, NR2F6, HMGCR, ASPSCR1, ITIH2, ST6GALNAC2, TOR1A, NCK2, GALE, PUF60, APOH, IGFBP1, POLR2I, SPDEF, ORM2, TIMCC, NUP88,
TOP2A, SMPD2, ACOT2, C1QBP, SCRN1, MGST2, GNPDA1, SENP6, ERBB2, PCK2, ALDH5A1, PPP4R1, DDX3Y, MTF2, LPGAT1, SMIM10L1, HSPD1, IRAK1, ANP32B, ITGAE, QTRT1, ZBED1, CRTAP, GTPBP6, TLR4,
MRPS7, USP22, CASP7, CTDNEP1, CASC3, KIF15, ASGR2, XPO7, IPO5, PMF1-BGLAP, PHKA1, LOC100652777, ZFY, ADORA2B, BUB1B, VAV3, CLDN1, A1CF, SLC35B1, DTL, NUP62, GTSE1, PGAM4, ACOD1, SLC2A1,
RXRG, ASPM, ERBB3, FANCG, RAD54L, KRT13, NSMAF, ALG5, APOA1, APOC3, ANXA7, HMGB2, SLC20A1, FAM216A, TRIP13, NENF, FXN, IGF2BP2, HADH, CPB2, CCDC59, TRMT11, HACD1, MBNL3, SERPINC1,
KIF14, ATF5, CCNB1, ACYP2, ASGR1, F5, PACSIN3, AIMP2, TTLL12, CMAS, MRM3, TMED5, SMC4, PPRC1, RPS4Y1, KIF11, RCN1, DUS1L, CD58, NCK1, MANEA, HTR2C, TEAD4, AIMP1, ZBTB35,
VRK2, UFC1, HNRNPA2B1, ROBO1, BDH1, TRAPPC12, NCAPH, MRPL35, MAPKAPK5, MYO19, SERPIND1, GPN1, RFC3, HRAS, CMPK1, RBFA, KYAT3, LYRM1, GSTO1, SLC25A46, GAR1, SPACA9, MCM3, SELENOP, RAB11FIP2,
ZNF529, SELL, SERPINA1, CCDC88C, SPIN2B, PRC1, ZNF586, TACC3, PXMP2, CHFR, MAD2L1, RBM15B, CDH19, COA3, KIF18B, MGMT, ACAA1, LMNB1, ZWINT, MAPK6, KIF4A, ZNF32, MCM5, ATXN10, MTA1,
ABT1, PSAT1, MYO5C, NEK3, SLC30A10, NISCH, BGLAP, B4GALT6, PCNA, DPP3, SRMS, FXYD3, ELAC2, SEC23A, EVPL, GFPT1, TP53I3, OGFOD3, ENTPD6, MRPL3, AARSD1, ABCE1, PHF10, HOXB9, UBE2E1,
NLRX1, DUT, SNRPA, ZNF532, SMAGP, PPIE, MYL1, CCDC15, IDE, YBX3, CNPY3, FBF1, SRC, RNF128, TAF15, SEH1L, DAZAP1, MAPK1IP1L, CHAF1A, OIP5, RTCA, CDCA8, MBNL1, ADSS2, MAP3K4,
PPIC, LANCL2, TTK, ABL1, CCL19, MRPL19, POLA2, FOS, ANAPC1, PON2, DNPH1, GCHFR, HDAC2, SPTAN1, LRP12, TTR, FDFT1, BIRC5, CHD1L, UTP20, HMGB1, RWDD3, TMEM97, PROSER1, MSMO1,
EIF2B4, CDK5R1, TCEAL4, POLE, ARL14, ATRAID, DERL1, FASN, FIS1, NSD2, NOP14, SPATA20, TF, KDELR2, CDC45, STOML2, CCT7, DENND1B, SUMO4, SMARCA4, URB2, NLE1, RYR3, CEP170, PTER,
STEAP1, HNRNPA3, VCAN, AGMAT, ENOSF1, CCDC90B, AGBL5, CTPS2, CPNE2, GZMB, PCYT2, CYP7B1, HJURP, MTR, ZMYND11, S100A13, FGFR4, KDM4D, TPGS2, PPP1R8, ACHE, NME1, VTN, SPRR3, USP9Y,
ALDH3A1, FST, DNAJC9, ZNF274, TICAM1, ARSL, WDR77, ZNF460, SRD5A3, CENPA, PLK4, SPRY2, SERPINF1, SERPINA7, CNBP, ANXA1, HMMR, CENPX, WARS2, EML4, LPIN2, PPCS, CCL15, MTIF2, MLH1,
MYL5, MAGEA10, SH3TC2, LSM7, PDE10A, USP6NL, MCRS1, USP13, RNPEP, SLCO1B3, MOGS, IVL, PFKFB1, TIMM13, SQLE, CA9, GNG5, RIBC2, PDCD2, ZFPM2, ADAMTS3, MYD88, FGA, LARS2, PGC,
HPD, SINHCAF, POLD1, AUP1, MPDU1, TIMELESS, SNX17, HBQ1, SMYD2, NT5DC2, TTC19, TENT4A, PRPSAP1, NCAM2, SH2D1A, CLCA4, PSMB6, SLC25A15, PPP1R14B, DR1, HACD3, NCSTN, PFAS, GBP2, SNRPG,
PMS1, SETMAR, CEBPG, KCMF1, SOX5, MAT1A, ORM1, C2CD2, FGG, IGHMBP2, CKS2, ELOVL6, IRAK3, IL1RN, CDT1, ATP5MF, GPR6, COMMD10, EPS8L3, MTMR2, GRB10, TTF2, TRMT13, PPP2R3B, SMARCAL1,
ECT2, SARS2, FEN1, SIRPG, SIGMAR1, XIAP, ATP5ME, POLR3E, SSUH2, MRPL58, RNF144A, WDR7, PIH1D1, ARHGEF26, MYL4, GMPS, LRIG1, XRCC3, TXLNA, CAAP1, GTF2IRD1, TPM3, TNNT3, SPINK5, DBF4,
DKC1, ALG6, HMGN2, TNIP2, SLC2A8, GTF3A, SERTAD2, SAC3D1, DPM3, CDCA3, FBXO5, KLHL11, ITIH3, DLGAP5, COIL, TWSG1, PSMA4, KLHL41
